Organism: Homo sapiens
Source: Harmonizome dataset NIBR DRUG-seq U2OS MoA Box Gene Expression Profiles
Set type: drug perturbation
Association: gene-drug perturbation associations by differential expression of gene following drug perturbation
Measurement: gene expression by RNA-seq

Increased expression (2):
- BUD31 (BUD31 spliceosome associated protein)
- TNNT1 (troponin T1, slow skeletal type)

Decreased expression (1):
MANBA

Gene set: S0-EE-YAXR_1uM
Dose=1uM, 6-Nonylpyridine-2,4-diol, GPR84 agonist;Potent GPR84 Agonists targeting GPR84 (Novartis, 127045422)
Link: https://pubchem.ncbi.nlm.nih.gov/compound/127045422
